# ARMT1

Organism: Homo sapiens
Source: CM4AI KOLF21J CRISPRi Gene Perturbation Atlas, Harmonizome

Up-regulated genes (190):
ABCA9, ACER1, ACSL5, ALDOB, ALOX15B, AMIGO3, ANGPTL8, ANKRD18A, ANKRD65, AP5S1, APOL6, ARHGEF15, ARHGEF38, AVP, BCKDHB, BDKRB2, BHLHE40, BHMT2, C1QTNF9B, C20orf204, C3orf22, C4BPA, C9, CACNA1S, CALHM1,
CATSPERT, CD3D, CD5L, CDKN2A, CEACAM6, CHAD, CHCT1, CHRNB2, CIDEA, CIMIP2C, CKM, CLEC16A, CLEC2A, CLEC4D, CLEC6A, COPZ2, CPAMD8, CPN1, CPZ, CRTAM, CSRP3, CUL4B, CXCR6, CYP4X1, DNAH9,
DSG3, DYTN, EBF2, EEF2, ELAVL4, ENPP6, ENTHD1, EPPIN, EPX, ERICH4, ERVV-2, FAM162B, FAM3C, FATE1, FBP2, FGD2, FGF9, FSHR, GALNT9, GALP, GJB1, GLT6D1, GMFG, GNRH2, GNRHR,
GPD1, GPR146, GPRC5A, GSTT2, GUCY1A1, H2AP, HAO2, HMGCLL1, HORMAD1, HPR, HSPB9, HTR4, HUS1B, INTS11, ITIH1, KCNA1, KCNA5, KCNJ4, LBHD2, LCK, LGSN, LMF1, LMNTD1, LOXL4, LRRC24,
LRRN4CL, LTF, LTK, LYSMD2, MAB21L1, MAGEB3, MALT1, MAP3K7CL, MGAM2, MIER3, MLANA, MS4A13, MTURN, NAGK, NNMT, NPHS2, NRGN, NT5C1B, NUTM2B, OR2D3, OR5V1, OR7A10, PARG, PAX6, PCDHB9,
PCDHGB1, PCDHGB2, PDCD1LG2, PIK3CB, PKD2L1, PLA2G12B, PLA2G4E, PLPP7, PMIS2, PPCDC, PPP1R27, PRG4, PRRG4, PRRX1, PRSS41, PTGER4, PTGS1, PTPN20, RAB6D, RHOJ, ROCK2, RSPH4A, RSRP1, SAMD9, SDS,
SEC14L6, SFRP4, SIGLEC11, SLC22A1, SLC28A2, SPAG7, SPATA21, SPMIP7, SSTR1, ST6GALNAC2, STYXL2, TACR2, TBC1D10C, TBC1D3I, TBX21, TBX5, TECTB, TEX53, TFEC, TGM5, THEMIS, TINAG, TMEM100, TMEM45B, TNFSF10,
TRADD, TRMT1, TRPV5, TSHB, TSPYL6, TTR, VCX3A, VN1R1, VNN2, VWF, WT1, XKR3, ZBED6, ZBTB10, ZNF180
